Organism: Homo sapiens
Source: Harmonizome dataset Tahoe Therapeutics Tahoe 100M Perturbation Atlas
Set type: drug perturbation
Association: gene-drug perturbation associations by differential expression of gene following drug perturbation
Measurement: gene expression by RNA-seq

Increased expression (100):
KCNMA1, EGFR, CDH13, FTH1, RPS6, EFNA5, STC1, DOCK5, TGFBI, ADAMTS6, EEF2, STC2, FLNA, CADM1, RPS2, RUNX1, AXL, NFE2L1, FGFR1, PABPC1, ASAP1, ABI3BP, HSP90AB1, EEF1A1, SLC7A5,
POLR2A, NEDD4L, CLMP, CA12, CCNL1, DTNA, TNIP1, TPI1, SLC22A23, NAP1L1, EIF1, HMGA2, HSPA8, DLG1, HYCC1, NPM1, SLC5A3, RAD51B, ITPR1, BHLHE40, PPP1R15A, BNIP3, MACF1, RPL4, ANTXR2,
IGF2BP2, ECE1, RIN2, PGAM4, REV3L, ERRFI1, IL6, AP2M1, SRGAP1, AKAP12, MTHFD2, XYLT1, RPS12, NAV2, UGCG, FAM219A, MYO10, SMAD3, HSPG2, LOX, SIPA1L3, EEF1G, HSP90AA1, NBAS, KIAA1549L,
EXOC4, ARHGAP26, RERE, PRR16, SRRM1, SRRM2, LENG8, TMF1, MGAT5, TLN1, ROBO1, OXR1, DENND1A, PTPRM, BRD2, PHC3, KTN1, SESN2, LAMB3, YEATS2, HELZ, YWHAG, CAMK1D, RPL37A, SGIP1

Decreased expression (100):
FN1, IGFBP3, HSPA5, GAPDH, COL6A3, CXCL8, CD44, PSD3, MT2A, VIM, TPM4, COL1A2, SLC39A14, HSP90B1, LDHA, EXT1, PLOD2, PAPPA, TMSB10, NKAIN3, STAT1, YWHAZ, ALCAM, ITGB1, COL1A1,
LTBP1, AHNAK, VCL, KLF7, DPYSL3, OSMR, DCBLD2, POSTN, MAP1B, CANX, RAD21, TFPI, PALLD, LMAN1, GLIS3, RIGI, PDLIM5, EDIL3, MARCKS, ATP13A3, ZEB2, CLIC4, PJA2, TRPS1, VCAN,
RPL35A, RAB2A, LGALS1, HNRNPA2B1, RRBP1, CALU, ENO1, SP100, SPAG9, GNB1, ACTN4, MAGI2, FBN1, ST3GAL1, IER3, ANXA2, CAMTA1, PDE4D, GPC6, NAV1, PLSCR1, RBMS3, TM4SF1, JAK2, NFKBIZ,
GRB10, GFPT1, CALD1, FBXL17, TPM1, MT1X, PTPN12, PARP14, FAT1, SPOCK1, SAMD9, NRP1, IFI16, RAB1A, RIPK2, MBNL1, GNAI3, PICALM, TMSB4X, ZNF644, TBL1XR1, NRIP1, LRRFIP1, NREP, HAS2

Set: Epirubicin (hydrochloride)_HS-578T
Epirubicin (hydrochloride) perturbation in HS-578T cell line (Tahoe Therapeutics)
